Organism: Homo sapiens
Source: Enrichr library Disease Perturbations from GEO
Set type: genes differentially expressed in disease samples or models against controls
Resource: http://www.ncbi.nlm.nih.gov/geo/

Up-regulated or higher (258):
CDC50A, ANKRD11, SLC2A14, CCN2, IDO1, TFRC, CLDN6, ADRA2A, FAT1, SDAD1, CXCL12, PLPP1, ITM2B, H2BC12, MYC, IFITM2, BAX, VLDLR, SEC24A, NAA15, SPOCK1, PLPP2, ZNF257, SPP1, CCDC47,
TRHDE, MAFF, GDF3, TIMM10, NAAA, MCM9, AMOTL2, TOX3, NMRK2, ID4, RAI14, SNURF, JAG1, ANKRD28, ZNF652, ANKRD1, IER3, UGT8, EP300, ATP1B1, EBNA1BP2, UXS1, ZNF492, NANOG, ADGRE5,
NOTCH2, SPRY2, PAFAH1B2, CHAC1, IFT52, CCN1, STC2, NES, RAB20, LMCD1, FOLR1, PHLDA1, IGF2R, SLC25A32, CYBRD1, THBS1, EZR, ANXA1, SLC39A4, MMP9, KLHL21, PCDH8, CITED2, PLK2, LDAF1,
PLA2G2A, STAC, BMP4, HESX1, WIF1, PEG3, GDE1, SLC2A3, FOSB, ADM, EBI3, FXYD5, IFI30, ID3, JARID2, PROCR, UPP1, ZNF329, BST2, B3GNT2, TMSB4Y, LEFTY1, PIM1, TAF15, TRIB1,
NUAK2, IQGAP2, NUDT15, DPM2, CRYBG1, RRAGC, IER2, VASH2, GSTT1, FOS, ADGRG2, FGF4, SACS, SRY, MRS2, KLF10, SOX9, PRSS2, SERPINF1, UTP20, RGS16, CD99, DDX3Y, ATP8B1, JUN,
ANKEF1, TTTY15, GADD45B, GREM1, MDN1, WSB2, CXCL1, HEY2, CAV2, KDM5D, CAV1, GPRASP3, HIRA, APP, BATF3, CADPS2, TMEM135, NLGN4Y, TRDMT1, MTPAP, SALL1, DSPP, TWIST1, LAP3, SOCS2,
POMZP3, SLC25A24, PELI1, OXTR, TNFRSF12A, UCKL1, ADAMTS1, DACT1, KLF6, PRKCQ, SPRY1, RPS4Y1, ID2, PLPP3, DKK4, SURF1, BSG, TRBC1, NBEA, CPZ, RRS1, CXCL8, FOSL1, CH25H, RNF125,
AKR1C2, ATF3, GINS4, MRPL58, MAGOH, GJC1, SLC25A44, SLC38A1, RCL1, MEG3, PELI2, SUCLA2, SERPINB9, PRODH2, PLP2, F3, ACTG2, ID2B, SGK1, STOM, KDR, ACTN3, FOXO3, ZFP36, LIPA,
NUAK1, CHST7, FKBP11, RAB11FIP1, CIRBP, KPNA4, BAMBI, OSGEP, ZP3, CTSZ, DDIT3, VSNL1, EDN1, PTPRO, TFPI2, PERP, HERPUD1, ZNF544, DDA1, EGR3, CERS6, KCNN2, SNRPN, TMEM184C, MAP1S,
ASXL2, TUBBP5, JAM2, USP9Y, TNS4, AKAP12, LMNB1, MAN2A1, ACOT13, SH2B3, CALR, PWAR5, HSPA2, HES1, EGLN3, QDPR, F2RL1, DEPTOR, ID1, MED4, SOHLH2, TMEM158, PDGFC, SERPINE1, BTG1,
EIF5A, GNAL, TRIB3, RAB29, TMEM87A, SLC38A2, AKIRIN1, POLR1B

Down-regulated or lower (342):
ABHD10, ABHD3, ACADVL, ACTR1A, ACYP1, ADA2, ALDH3A2, ALG13, AMMECR1, ANKRA2, ANKRD46, AP1S2, AP3M2, APOA1, APOA2, ARFGAP2, ARMC1, ARSL, ASB13, ATP1A2, B4GALT2, BANP, BBS10, BBS4, BBS9,
BORA, BTAF1, BTN3A2, C1orf115, C9orf40, CAPG, CAPRIN2, CARS2, CASD1, CASP8AP2, CAT, CAVIN3, CBR4, CCKBR, CCNG2, CCNL2, CDC27, CDK1, CDK5RAP3, CDKN1B, CENPC, CENPE, CEP55, CEP70, CEP83,
CETN3, CHCHD2, CHKB-CPT1B, CKLF, CLDND1, CLIP1, CLK1, CLK2, CLK4, CMPK1, CNTNAP2, COL4A5, COL4A6, COQ9, CPNE1, CRIP1, CROCCP2, CRTC3, CSRP2, CST1, CST2, CST4, CTPS2, CUZD1, CXCL5,
CYFIP1, DCAF16, DCAF6, DDB2, DDX43, DEAF1, DENND4B, DGLUCY, DIAPH2, DKK1, DNAJC15, DPM3, DYNC2LI1, DYNLT3, EFHC1, EFS, EIF4G3, ELP5, ENO2, ETAA1, EXOC1, EZH2, FAM184A, FANCL, FDXR,
FKBP10, FLRT3, FNBP4, FZD2, GABBR1, GATC, GATM, GEMIN2, GIN1, GLT8D2, GNG4, GOLGA8A, GOLGA8B, GOLGA8H, GPSM2, GTF2H4, GYG2, H1-0, H1-1, H1-10, H1-2, H2BC9, H4C12, HAND1, HAS2,
HAUS3, HEATR3, HERC2P9, HMG20B, HMMR, HSPBAP1, HTR2C, ICE2, IMPA1, ITGA7, KATNBL1, KCNJ16, KDM6A, KDM7A, KHDC4, KIF18A, KLF11, KLKB1, KRCC1, KRR1, LIAS, LIG3, LINC00339, LOC100505584, LOC100510525,
LOC100510581, LOC283683, LOC730101, LRIF1, LUC7L3, LUM, MAGEH1, MAP7D1, METTL18, METTL3, MGAT4B, MIS18BP1, MKKS, MLST8, MORC4, MOSPD1, MOSPD2, MPHOSPH9, MSANTD2, MSN, MT1E, MT1F, MT1G, MT1H, MT1HL1,
MT1M, MT2A, MTMR6, MUS81, NAP1L3, NBPF10, NBPF14, NBPF15, NCAPG, NDC80, NECAP2, NEK3, NEK7, NELFCD, NEMF, NFYB, NINL, NIPSNAP1, NLK, NPIPA1, NR1H3, NSD2, NSUN5P1, NT5DC2, NUDT2,
NUP62, NUP62CL, ODC1, OPN3, OXR1, OXSM, PAMR1, PAN2, PANK4, PAXBP1, PBK, PEX11B, PEX2, PEX6, PF4, PGGHG, PGLS, PHC2, PI4KA, PI4KAP1, PIBF1, PIGA, PIGG, PIKFYVE, PIR,
PKD1P1, PKD2, PLAG1, PLCB4, PLEKHA1, PLEKHO1, PLP1, PLS3, PMS1, PRKD3, PRKX, PRPF3, PRPF39, PRPS1, PSMD10, PSPH, QPCT, RAB17, RAB3B, RABGAP1L, RAD51C, RBBP5, RGL2, RHBDD3, RIT2,
RNF220, RPS21, RRAGD, RRP7A, RSAD1, RSBN1, RSRP1, RTL8A, RWDD3, S100A14, S100A4, SCD5, SETD5, SKA1, SLC25A14, SLC25A36, SLC26A2, SLC2A10, SLC35A1, SMARCA1, SMC6, SNHG3, SNX4, SPA17, SPATS2,
SPDL1, SS18L1, SSBP2, STK16, STK25, SYN3, TARBP1, TASOR, TBC1D31, TCFL5, TCIRG1, TCL1B, TEX30, THOC1, TIA1, TM7SF3, TMEM164, TMEM165, TMEM267, TMSB15B, TNNC1, TP53BP1, TP53I3, TRIM22, TRIOBP,
TRIP4, TRMT11, TRMT13, TROAP, TSPAN6, TTC23, TTC4, TXLNA, TXNIP, UBA1, UBFD1, UFL1, ULK1, VIL1, VPS28, WASHC3, WASHC4, WDR19, WLS, WRAP73, WWC3, XIST, ZBED8, ZC2HC1A, ZCCHC10,
ZDHHC11, ZDHHC4, ZDHHC6, ZFR, ZKSCAN7, ZMYM1, ZNF184, ZNF271P, ZNF302, ZNF32, ZNF322P1, ZNF638, ZNF692, ZNF74, ZNF813, ZSCAN9, ZWILCH

Gene list: adrenoleukodystrophy DOID-10588 human GSE34309 sample 865
Study: GSE34309
